Organism: Homo sapiens
Source: Harmonizome dataset GEO Signatures of Differentially Expressed Genes for Viral Infections
Set type: virus perturbation
Association: gene-virus associations by differential expression of gene following viral infection
Measurement: gene expression by microarray

Increased expression (300):
LINC00528, P4HA2, SLC25A22, VSIG10, CALHM4, PRPF38A, TAF3, FRS2, SMG7, PPY, CPNE7, KCNN4, KAT14, ADAMTS12, MARCHF8, CYP26C1, OR7E47P, IFITM2, FAP, HLA-G, P4HA3, S100P, CDY2A, RYR3, MC4R,
MYO1G, PDE7B, ISG20L2, EPB41L5, BTC, COL8A1, EOMES, DIO3, TLX1, SAMHD1, LGMN, UBE2H, KCNIP2, CBFB, ZNF112, C3orf52, TBC1D27P, MYO15A, HCST, TULP4, DYSF, KIF5A, MYO6, PAX4, SLC35B3,
ARL6, LOC728323, TADA2A, DEFB125, ADGRE4P, LRP2BP, OMA1, WNT7A, SLFN12L, KCTD1, DMRTA1, RHEB, BTBD17, DMRT2, LOC100507388, OR1D4, GP6, SEMA4C, ZBTB48, LTB4R, ZFP3, CSDC2, SLC35F1, CPSF4, PBX1,
KRT7, PRDX1, SPRR3, MICAL3, STK3, F3, CCL20, ACO1, CCDC125, TMEM60, MEP1A, GNB4, TMEM208, ZNF532, LOC644656, UBL4A, SACM1L, TMEM44, ECH1, B4GALT5, CRHR2, ZNF467, FBF1, NOSIP, UTP4,
HNRNPA3P1, TMEM25, SMPD1, KANSL2, CD180, LGALS4, RBMS1, TRMU, VCX2, MAD2L1BP, CYP27A1, IL6, CIMAP1D, CDV3, RCAN1, TGFBR1, TAF7L, CHST3, LOC283861, GLRA4, ATP6V1E1, RRAGD, ATOH7, AREG, TM4SF19,
GLRA2, KRT14, MGC16275, CPEB3, COL25A1, SLAMF6, HECTD4, CDYL2, CKAP4, EPHX2, MAD2L1, TOE1, KLF7, FAHD1, TECTB, TRPM1, TCF4, ZHX2, ARHGEF10, MRPL41, PREP, CCDC40, FABP7, FAM131C, NAP1L4,
PDE12, FUT3, CLPTM1L, AARS2, KIAA1586, CEP97, RUNX1-IT1, SNHG9, GPRIN1, HOXC10, NOX3, RNF180, MACF1, SLC29A2, LOC389033, UBA2, LRP1B, GFPT2, SLC9A7, TIMP4, MMP3, C1orf167, DCC, LRRC17, RFLNA,
OTUD3, CRYL1, CCDC148-AS1, CD55, POLE4, PPP1R13B, PPP1R15B, TACC2, LPCAT3, PIM1, N4BP2L2, SEMA5B, RWDD1, MICOS10, KCNA3, TIMP2, C9orf78, CSRP3, LOC440934, ZNF683, FSAF1, ADAM7, BCL10, HDDC2, PROX1,
BCAR1, PTTG1IP, LSM6, PPT2, PTGES3, MTM1, CENPVL1, MRM2, MTRF1L, RHOH, PASK, AFF4, TMPRSS11B, TMED3, FHIP1A, IRX2, LOC284244, ATP5MC3, METTL14, PLEKHG6, KCNN2, CCNB1IP1, DKFZP547J0410, PAPSS1, ATRX,
FCGR2B, TPP2, CRISP2, STXBP2, QNG1, TAFA5, EGFR, LINC00328, ZGPAT, OR2B6, ZNF598, ZNF692, ACTN3, FBRS, CCDC9B, CYP3A5, NXPH1, KIF1C, DCUN1D3, TRAT1, NRDE2, TCIRG1, ZDHHC6, PRPF4, FGF14,
SERPINB2, PEX5, CCT5, SNRPE, CCDC154, COCH, HAPLN1, NRAS, GCSHP3, RBM43, RFC1, BIK, REN, SAMD10, TOM1L2, CCZ1, NPAS3, CHRNA2, RPL8, NKTR, CUL7, ITIH1, TFR2, TMEM179B, BOLA1,
AMD1, SLC16A14, SLC10A7, UBXN11, ZNF236, ADCYAP1, MEFV, ATCAY, SCCPDH, SNX8, ARPP21, SNX25, RADIL, LILRB5, DTX4, POLR3G, STC2, OLFML2A, CYP4A11, DDX52, C1R, ABCB7, IL9R, PPP1CA, IFNGR1

Decreased expression (300):
AFG2B, CHMP7, CCDC62, SCN3A, ARMCX1, ILK, LRP6, IL36RN, MACF1, PTK2, LMX1A, LCLAT1, CALR, TASP1, NLGN4Y, PIAS3, C20orf141, ANKRD40, SLIRP-OT1, RAB33B, ZNF827, PGK2, CCDC18, EFHD2, DAPL1,
PHACTR2, NDST3, BTBD6, NAXD, FNIP1, CCP110, TMEM204, STX1A, SAR1B, ATP6V0A2, RPRD1A, RUSC2, RHOC, RP1, LSM10, TBC1D30, FGF3, PCDH15, TMEM185B, SCML2, RFX7, ALKBH6, MMP13, KDR, KCTD2,
EMX2OS, ZNF726, UVSSA, IFT52, ELL3, TP53I11, SLC12A7, HIF1AN, C14orf93, CD82, ALG9, RASGEF1B, PNPLA7, IPO11, STAM, LCE1A, KBTBD6, MUC19, EPPIN, UBR1, KICS2, ADCYAP1R1, MCCC1, IGBP1, MIGA2,
RIT1, ANTKMT, OR2C3, DYM, SNX17, RBBP4, ACTRT2, EIF2S2, CCDC191, SPAG6, AKAP6, SULT2B1, PPP3CA, TXLNB, MAGEH1, SLC7A8, FSHR, HOXB9, BTNL9, RAB38, GABRA3, TRAM1, TTLL8, EHD4, TAS2R16,
RAB35, CSN1S1, GPR101, CXCR2, MAGEA3, ALAS2, PPP1R35, BNIP3L, WNT2B, PLXNB1, GOPC, GIGYF1, B3GNT9, ITGA1, ANAPC11, NFE2L2, CADM3, CHST8, RNF115, ASB10, FIGN, UBE2R2, SLITRK6, NPBWR2, METTL3,
ARHGEF5, FOXP2, DAZAP1, MAN2C1, RAB34, KLHL21, USP27X, CYC1, OTX1, CLDN10, ACAP3, CENPK, GLT8D1, SLC7A7, GFRA3, ERO1B, INTU, OST4, DNMT3L, INMT, DSG2, GCK, SLIT2, BBOF1, F13A1,
SYNE2, HSP90AB3P, HCAR3, ZNF519, TBC1D25, PDHX, COQ8A, ST6GALNAC2, SNX33, ADGRE2, ALG6, SP7, ABO, LZIC, ADM2, CXorf38, SAMD4B, FAM30A, PAH, GABRA4, PRKCB, C10orf105, MAP3K2, FLJ25694, PCDHA10,
CCHCR1, DEDD, KLC4, LAMP2, ACY1, TRIM14, NEIL2, OR6W1P, ARRDC4, ROS1, ICA1L, LOC645427, DNASE1L2, POM121L9P, SSH1, SLC3A2, CFAP107, LYPD5, RIMBP2, RUVBL2, MYO5B, RNF34, NOS1AP, ARFGAP2, SRSF12,
ZFP2, KCNS3, GLCCI1, PIWIL1, KCTD14, MCOLN3, MID1, ANPEP, HES5, NOL9, ITGAD, CD276, FDXACB1, TNFRSF1A, SLC35F3, MPZ, TUBAL3, MRPL12, DNM1P35, ZNF618, IFFO1, NUS1, CEP72, GMCL1, ANAPC5,
DNAI1, PCDHGC5, HOXD11, PPP2R3A, ZNHIT2, NKAIN1, RHOF, WNT3, IRF9, CACNA1I, ATP2B4, PLGLB2, PSD2, GALNT12, SLC25A34, NMBR, PPP2R2C, DNM1, THEM5, HSDL1, RHOXF2B, UNC119B, IQSEC2, ITGB4, AGTR2,
TRIP12, ACSS1, DPPA2, CLRN3, COQ3, TENM2, RCN3, RSU1, HSPA2, AKIRIN1, CLDN4, PLCD1, FAM117B, CDC34, C14orf132, LOC340107, ATXN3, FLT4, SYK, PTGR2, TAF4B, RETREG2, MORN2, CFAP141, RPLP1,
AKAP14, SHF, CBR1, NOP9, YARS1, GRAMD2B, ACTL6B, ANXA3, H1-8, D21S2088E, FHDC1, NUDT9, DENND6B, PCBP3, PAK1, SNAPC4, NR1I2, CDC45, ABCA1, CSDE1, ZFX, DDX39A, XRRA1, TRIM50, ATP10A

Gene set: A-VN-1203-2004(H5N1)_Day4-10^4pfu_22074594_GSE33263
Study: GSE33263
Link: http://www.ncbi.nlm.nih.gov/geo/query/acc.cgi?acc=GSE33263
